ZNF32
Homo sapiens, CM4AI KOLF21J CRISPRi Gene Perturbation Atlas, Harmonizome

Up-regulated genes (203):
GAST GSTA1 ITIH6 RAP2B TAF9B PLA2G2C JAKMIP3 VGLL2 AMN GPR61 TBX10 DPH5 PTGER2 RAD17 POTEI CXXC4 DEFB124 MUC5B SERTM1 RHOV CHMP2B PCDHA7 RNF212B PAGE4 SERPINE1
TPX2 C3orf80 FOXD1 COL8A2 ACTL10 ZNF681 H1-8 NLRP14 DDX60L C1orf105 XCR1 CRYBA1 KCNJ8 LGALS14 TMEM236 MEP1B IFI35 ZACN GRK4 SLC9C2 LOC107986837 POU4F1 PNOC PICALM MYMK
FATE1 CFAP126 TRIM38 CLDN16 RNF180 TMPRSS12 SOD2 CDCA3 RASGRP3 FGF9 SLC15A5 VWA3A ISL2 CNPY2 OTP MYO1G TECRL ASB14 TOMM7 KLHL33 LY86 PROM2 PRSS51 TNFRSF18 PATE1
COMP FAM135B DIRAS2 PAQR6 NTRK2 FAM221B TMIE PPP1R14C CYP4A11 ERVV-2 PCDHGA11 NSUN5 ERAP1 CFAP97D2 PHOSPHO1 SCN10A RIMS2 SPDEF CELA2B SERPINB2 POF1B DNAAF1 ADGRF3 ZNF534 RFPL3
H1-6 PRRT1B DEFB108B SDSL MPIG6B IBSP DCST2 SPINK4 ATXN2L USP50 ALDH1A3 SLITRK1 SOHLH1 MAGIX CCR6 PLA2G15 HSPA1L FXYD2 FCN3 AVP TNFRSF19 FITM1 SSTR4 ADK TRIM8
CFAP276 COL11A2 PSKH2 HEPACAM CAMK2B RTL4 DLEC1 TMEM156 MAP6 APOBEC1 SYNPO MAP3K7CL TAS2R13 ZNF648 IL10RA TAPBPL NR1H4 CELA2A MS4A4A UBA7 VTCN1 H4C12 CHCT1 NUGGC MUC5AC
SHANK3 DLAT TBX15 CFAP77 FNDC8 SASH1 RGPD4 AOC1 IL36R SPAM1 TBX18 PTGER4 OR56A3 FSBP HSPA6 HNF4A GUCA1C STMND1 BORCS8 NAPSA ASTN2 LY6H CLDN6 PSG8 IMPG2
VWC2L EPOP TWIST1 TCTN2 LOXL3 SPMIP11 F2 PRRT4 MT1A RSPO3 IL18R1 DGAT2 LEMD2 DMD LYLDT1 NAT16 PCDHB1 C8orf48 TYR MINDY4B SRPX2 TERB1 SHC4 OR51I2 INSM1
FGD2 SLA2 BHLHE40
